# BRD-U64289953_-666_HT29_6.0_h_10.0_um

Organism: Homo sapiens
Source: Harmonizome dataset LINCS L1000 CMAP Signatures of Differentially Expressed Genes for Small Molecules
Set type: small molecule perturbation
Association: gene-small molecule associations by differential expression of gene following small molecule perturbation
Measurement: gene expression by L1000 assay

Increased expression (40):
1060P11.3, ABHD3, ACKR3, AGR2, CALM1, CDKN1A, CIRBP, COL14A1, CYP51A1, DHCR7, DUSP14, FADS1, FGFR3, GSTA4, H1-2, H2AC6, H2BC12, H2BC12L, H2BC5, HMGCR, HMGCS1, HSPA1A, HSPA2, IDI1, INSIG1,
KLHDC2, KRT16, LRP4, LSS, MAP1LC3B, MAPT, MSMO1, PCDH9, PHYH, PLD3, SGK1, SLC25A4, TSPAN13, TUBB2A, WASHC4

Decreased expression (18):
TSEN2, TM4SF1, DENND2D, EGFR, ADORA2B, PLAC8, MBNL2, SRC, CA12, MYC, PTGS2, JADE2, PLAAT4, ADIRF, EREG, DPH2, BHLHE41, CP
